Gene set: PSB-36
Species: Homo sapiens
Database: Enrichr library LINCS L1000 Chem Pert Consensus Sigs
Set type: genes differentially expressed after treatment with a drug or compound
Resource: https://maayanlab.cloud/sigcom-lincs/#/Download

Up-regulated or higher (244):
ROCK2, KYNU, SSH1, SNCA, KMO, IFITM1, SRSF5, FBP1, RAB8A, LGR5, VSIG4, FABP1, BNIP3L, ZC3H11A, YPEL5, ADGRF5, PKIA, IFI27, NQO1, RGS4, GSTM3, VTCN1, FDPS, LRP1, TFPI,
HES1, CXCL1, SREBF1, ALDH3A2, GLUL, CPT1A, DNMBP, PCOLCE2, RAP1GAP2, P4HTM, FOXO3, CFD, LSR, TCIM, NBPF10, CRYBG1, CCN5, CEACAM5, LMO2, ADD3, GLA, SLC2A6, ADCY1, TIPARP, TECR,
TUBA1A, MPHOSPH9, OAS1, PSMD4, TMT1A, SERPIND1, CILP, INSIG1, NELL2, SCD, FCGR2C, REEP1, MYD88, MYB, TXNRD1, RMND5A, MMD, WASF1, SELENBP1, AKR1C1, NUCKS1, DBI, BHLHE40, MFAP4, TMBIM6,
SERPING1, CCDC28A, WDTC1, CD46, DHCR24, MEIS1, AK1, TMX4, GATA6, G6PD, TIMM22, RDH11, IDI1, STAP2, LAT2, EBP, TENT5A, GPR107, IGF2BP3, SQLE, TNFRSF10B, WFDC2, VSNL1, CEACAM7, TNFRSF1A,
BCL3, AKR1C3, AKR1C2, BTK, ASPN, CITED2, SLC6A8, ARHGEF18, MCOLN1, OLFM1, PROM1, ELOVL6, GNAS, PAPOLA, DUOX2, IGFBP6, DHCR7, ECM1, MGP, CP, PYCARD, PLAC8, AKR1B10, SLC46A3, GPRC5A,
AFF1, ZCCHC14, HMOX1, ATP6V1D, NRGN, CD300A, TIMP3, CD9, IFITM2, UBE2L6, GPX3, CCDC92, KIF11, ABHD17A, CA11, PIN1, AGR2, CASP7, ABHD4, HMGCR, STC1, BST2, ESR1, CLEC2B, IKZF1,
GPX2, DKK1, EIF4G1, ASS1, CES1, BASP1, PTP4A2, TM7SF2, COMP, NSDHL, MDH1, FDFT1, ATP1A1, CLEC3B, BNIP3, UGDH, FBXO41, MSMO1, GRK5, DMBT1, NPDC1, CRABP2, KRT19, GPATCH8, ADIPOR2,
XK, FAM234B, SYT1, GNG11, ERBB2, HMGCS1, FGFBP1, SC5D, TNFAIP2, RNF44, BMI1, CYP1B1, PIH1D1, MDK, GLRX, RFX5, NISCH, CFB, RERE, TSPAN6, PPP1R3C, PDGFRL, MXI1, PIP, ZNF217,
ALDOC, EMC3, PGAM1, RUNX3, TIMP1, RXRA, PLXNC1, HLA-DQA1, HSD17B11, GABARAPL1, LTA4H, CLU, CEACAM1, PERP, STK26, CSNK1G2, FGG, ACADVL, S100A8, SQSTM1, CAB39, RBP4, LAPTM4A, TAX1BP1, FBXO34,
GABRE, FBXO7, ST3GAL5, INPP5A, KIAA0232, RALGDS, SNX7, ENPP1, HMGB1, LPAR2, EPHX1, RAP2B, CDKN1B, FCGR2B, PLXNB2, NRIP1, ABCC3, NCKAP1L, FADS1

Down-regulated or lower (244):
ACLY, ADAM28, AGPS, AIM2, AKAP1, AMDHD2, ANXA1, ANXA3, APEX1, AQP3, ARFIP1, ARG1, ARHGDIA, ASB13, ASCL1, ATP11B, AZGP1, AZU1, B4GALT4, B4GAT1, BACE2, BAMBI, BBOX1, BHLHE41, BIRC3,
BTG3, CA2, CALML5, CAMP, CAST, CAV2, CCDC59, CCDC86, CCDC91, CCN1, CCNB1IP1, CCND2, CCT8, CD1E, CD2AP, CDC20, CDHR1, CHL1, CHN1, CHODL, CHORDC1, CHP1, CLC, COL21A1, COL2A1,
COTL1, CRELD2, CRYAB, CTSG, CTSH, CXCL13, CXCL9, DAXX, DDX21, DHRS2, DIRAS3, DLK1, DMD, DPEP3, DPH2, DPH5, DR1, EGR2, EGR3, EIF2S3, EIF5, EIF5A, ELANE, ENOPH1, ENPP2,
EZR, FABP7, FAS, FGFR2, FKBP5, FLG, FOXD1, FSCN1, GATM, GBP1, GM2A, GPM6A, GPM6B, GPR171, GRAMD2B, GRB7, GREB1, GUCY1A1, GZMB, HAL, HERPUD1, HEY1, HEY2, HIPK3, HOXB2,
HOXB6, HOXB7, HPGD, HSPA2, HSPA4, ID4, IL20RA, INTS13, IPO7, IRF8, ISG20, ITGA6, JAK2, JMJD6, JUN, KANK1, KCNJ15, KCTD12, KHDRBS3, KLF6, KLK5, KLK6, KLK7, KRT2, KRT6B,
KRT81, LCE2B, LGALS2, LPL, LPXN, LYRM4, MAGEA3, MAGEA6, MAP7, MATN2, MCAM, MCL1, MED1, MGAM, MME, MOB4, MPO, MRPL15, MRPS12, MRPS33, MRPS7, MSMB, MT1F, MTF2, MYBL1,
MYL12A, MYOF, NARS2, NBN, NCAM1, NDUFAF4, NEBL, NETO2, NIP7, NLRP2, NNMT, NOLC1, NPM1, NPR3, NPTX2, NT5E, NUDT9, OGFOD3, OXTR, P2RY14, PAQR3, PDZD2, PEA15, PFKP, PHKA1,
PLA2G7, PMP2, POLR1E, PON2, PPA1, PPP1R14B, PRKAG2, PRTN3, PTBP3, PTX3, PUF60, PXDC1, QKI, QPCT, RAI14, RASA2, RBP1, RCAN1, RCL1, RCN2, RGCC, RGS1, RGS13, RIOX2, RND3,
RPS4Y1, RRAS2, RRS1, RSL1D1, RUFY3, RXYLT1, S100A10, S100A12, S100A7, S100B, SAMSN1, SCD5, SDHAF3, SERPINB3, SERPINB4, SERPINB5, SERPINB7, SERPINE1, SFRP1, SGK1, SKAP1, SLC16A4, SLC25A46, SLC4A4, SRM,
STAG3, TFCP2, TIAM1, TMEM100, TMEM267, TNIK, TOM1L1, TRAP1, TRH, TUBB2A, UBIAD1, UCK2, UGT2B28, VLDLR, WASF3, WDR74, YRDC, ZBTB10, ZYX
